Genes Down-Regulated In Parkinson Disease Markers In Human Substantia Nigra GSE26927
Homo sapiens, Enrichr library HDSigDB Human 2021

Study: GSE26927
Set type: gene signatures collected for Huntington's disease research
Resource: https://www.hdinhd.org/

Genes (998):
AAGAB, ABAT, ABCA5, ABRAXAS2, ACADM, ACHE, ACOT13, ACOT7, ACSL6, ACTC1, ACTR6, ADAM23, ADAM9, ADGRB3, ADGRL3, AEBP2, AFF2, AFF3, AGTR1, AHCYL2, AK8, AK9, AKAP12, AKAP14, AKAP6,
AKAP9, ALDH1A1, ALDH5A1, ALKBH8, AMIGO1, AMMECR1, ANK1, ANK2, ANKDD1A, ANKMY2, ANKRD26, ANKRD50, ANKRD6, ANO10, AP1M1, AP2A1, AP3M2, APEH, APOO, APOOL, AQP11, AR, ARC, ARHGAP44, ARHGEF39,
ARK2C, ARL1, ARMH4, ASB5, ASPH, ASS1, ASTN1, ASTN2, ATG5, ATG7, ATL1, ATP2B2, ATP2B3, ATP5F1A, ATP5F1B, ATP5MC3, ATP5MF, ATP5MJ, ATP5PO, ATP6V1C1, ATP6V1F, ATP8A2, ATP9A, ATRX, ATXN10,
AVL9, B3GALNT1, B3GALNT2, B4GALNT1, B4GALT6, B4GAT1, BAG4, BASP1, BBS4, BCCIP, BCLAF3, BEND4, BEND5, BEND6, BEX1, BEX2, BEX3, BFSP1, BHLHE40, BICD1, BLVRA, BNC2, BNIP3, BOD1L1, BORCS5,
BPHL, BRCC3, BRINP1, BRINP2, BRWD1, BSCL2, BSN, BTBD7, BTG2, BTRC, CAAP1, CACNA1E, CACNA1G, CACNA2D2, CACNB2, CACNB4, CACNG2, CADM2, CADM3, CADPS, CADPS2, CAMK2B, CAMK2D, CAMKMT, CAMLG,
CAPRIN1, CATSPER1, CATSPER2, CBLN1, CCDC136, CCDC148, CCDC170, CCDC25, CCDC28A, CCDC32, CCDC34, CCDC43, CCDC6, CCDC7, CD55, CD6, CDC37L1, CDC42BPA, CDC50A, CDH10, CDH11, CDH12, CDH6, CDH8, CDK14,
CDK5R1, CDK5R2, CDK7, CDKL3, CDKN2D, CDS1, CELF3, CEND1, CENPE, CENPS, CENPS-CORT, CEP126, CEP170, CEP170B, CEP44, CEP85L, CERS6, CERT1, CETN2, CFAP206, CFAP221, CFAP263, CFAP36, CFL2, CHCHD6,
CHD5, CHN1, CHPF, CHRNA6, CHST1, CHSY3, CILK1, CISD1, CISH, CLCN5, CLDN1, CLIP1, CLIP3, CLSTN2, CLTB, CLTC, CLVS2, CLYBL, CMAS, CNGB1, CNIH3, CNKSR3, CNNM1, CNRIP1, CNST,
CNTN4, CNTN6, CNTNAP5, COG5, COL11A1, COMTD1, COPS8, CORO2A, COX7B, CPEB2, CPEB3, CPLANE2, CPLX2, CREG2, CRMP1, CRY2, CRYZL1, CSDC2, CSMD1, CSMD2, CSMD3, CSNK2A1, CSNK2A3, CSRNP3, CTNNA2,
CTXN1, CUL2, CUX2, CXXC4, CYB5R1, CYFIP2, CYP2S1, DAAM1, DAB1, DAGLA, DAPL1, DCDC2, DCX, DDA1, DDAH1, DDC, DDI2, DDX10, DDX42, DENND1B, DENR, DGKB, DGKI, DHDDS, DHRS11,
DHX36, DIPK1B, DISP2, DKK3, DLAT, DLD, DLK1, DLL3, DMD, DNAAF4, DNAI7, DNAJB14, DNAJB9, DNAJC21, DNM1L, DNTTIP2, DOK6, DPCD, DPP10, DRD2, DSTN, DUSP5, DYNC2LI1, DYNLT5, DZIP1,
E2F3, EAF1, EAF2, EBAG9, EBF3, ECE2, EFNB3, EGR1, EHD3, EIF2S1, EIF5A2, EIPR1, ELAPOR1, ELAVL2, ELAVL4, ELMOD1, ELOVL4, EMC7, EN1, ENPP1, ENPP5, EPHA5, ERBB4, ERC2, ERO1A,
EXOC1, F12, FABP7, FAM110B, FAM13C, FAM162A, FAM171B, FAM184A, FAM219B, FAM234B, FAM241B, FAM43B, FAM81A, FARP1, FBXL16, FBXL2, FBXO11, FBXW11, FDX2, FGF12, FGF13, FH, FHL1, FIG4, FKBP3,
FNDC5, FOS, FOSB, FOXA1, FOXA2, FOXP2, FRMPD1, FRMPD4, FRRS1L, FSD1L, FST, FUNDC1, FXYD7, FZD3, GABBR1, GABBR2, GABRA2, GABRA3, GABRA4, GABRB1, GABRB3, GADD45A, GADD45B, GADD45GIP1, GALNT11,
GALT, GAP43, GARS1, GBE1, GBF1, GCC2, GDPD1, GDPD5, GFM1, GGCT, GGNBP2, GHITM, GLO1, GLOD4, GLRX5, GNAL, GNAO1, GNB5, GNG3, GOLGB1, GPC5, GPI, GPM6A, GPR161, GPR162,
GPR26, GPR3, GPR68, GPRIN3, GRIA1, GRIK5, GRIN3A, GRM1, GRM5, GRSF1, GSAP, GSE1, GSG1L, GSK3B, GTF2A1, GUCA1A, GUCA1ANB-GUCA1A, GUCY1B1, GUF1, HARS1, HBQ1, HDGFL3, HEBP2, HES1, HK1,
HMGCLL1, HMGCS1, HOOK1, HOOK3, HPCA, HPCAL4, HSPA4L, HTR2A, IFT54, IFT57, IFT70A, IFT70B, IFT74, IFT81, IGSF3, IL19, IL1RAP, IL6, IL6ST, IMMT, IMPA1, INPP4B, INPP5A, INSM1, INSM2,
ITPKC, ITPR1, ITSN1, JHY, JMY, JPT1, JUN, KATNAL1, KATNAL2, KCNA2, KCNB1, KCNB2, KCND3, KCNIP1, KCNJ6, KCNMA1, KCNQ3, KCNT2, KCTD16, KGD4, KHDRBS2, KIAA0319, KIAA1143, KIF3A, KLHDC9,
KLHL1, KLHL13, KLHL15, KLHL28, KLHL7, KNCN, KPNB1, KRAS, KRT222, KRT24, KRTAP20-2, L3MBTL3, LARGE1, LCLAT1, LDHB, LIN28B, LIN7A, LINGO2, LKAAEAR1, LMBR1, LMO3, LMTK2, LMX1A, LNX1, LNX2,
LONP2, LONRF2, LRFN2, LRFN5, LRPPRC, LRRC20, LRRC3B, LRRC49, LRRC4C, LRRC7, LRRIQ1, LRRN2, LRRN3, LRRTM2, LSAMP, LSM11, LSM14B, LUZP2, LYPD1, LYRM1, LYZL6, LZTFL1, MACROD2, MAGI3, MAMDC2,
MAP2, MAP3K9, MAP9, MAPK1, MAPK10, MAPRE3, MARCHF4, MARK1, MB, MCC, MCF2, MCFD2, MCTS1, MCU, MDGA2, ME1, ME3, METTL9, MGAT4C, MICU1, MICU3, MIMS1, MINDY3, MINDY4, MKKS,
MKX, MLF1, MMP16, MN1, MOB4, MORN4, MPP7, MPPED2, MPZL3, MRFAP1, MRFAP1L1, MRPL1, MRPL15, MRPL2, MRPL21, MRPL35, MRPS15, MRPS25, MRPS35, MSH3, MSRB2, MTPAP, MTRF1L, MYG1, MYO5A,
MYOZ3, NAP1L5, NARS1, NCAM1, NCAN, NCAPG, NCEH1, NCKAP1, NDFIP1, NDUFA10, NDUFA5, NDUFAF2, NDUFAF7, NDUFS1, NECAB3, NEDD4L, NEFL, NELL2, NEXMIF, NIPSNAP1, NIPSNAP2, NIPSNAP3A, NIPSNAP3B, NKIRAS1, NKRF,
NLGN1, NME5, NME7, NNT, NOCT, NOL4, NOS1AP, NPAS4, NPM2, NPNT, NPR3, NPY5R, NQO2, NR2C2, NR4A2, NREP, NRG3, NRG4, NRIP3, NRXN1, NRXN2, NRXN3, NSG2, NTN4, NTSR1,
NUCB2, NUDCD1, NUDT10, NUDT11, NUMBL, OCIAD1, OCRL, ODAD4, OGDHL, OLFM1, OLFM3, OPA1, OPCML, OPHN1, OPTN, OR9Q2, ORC5, ORC6, OSBPL10, OSBPL6, OSM, OXCT1, OXNAD1, PAIP1, PAK3,
PANK3, PARL, PBX1, PCDH15, PCDH17, PCDH7, PCDHA1, PCDHB14, PCNX2, PCYOX1, PDCD10, PDCD5, PDE3A, PDE8B, PDHX, PDZD8, PDZRN4, PFDN4, PFKM, PHACTR2, PHF23, PHYH, PIANP, PIAS2, PID1,
PIGZ, PIM2, PIN1, PIP4P2, PIP5K1B, PITX3, PJA2, PKIA, PKIB, PLA2G12A, PLAA, PLCB1, PLCD4, PLCH1, PLCL2, PLD3, PLEKHA5, PLPPR4, PMCH, PMCHL1, PMCHL2, PMPCB, PNMA3, PNPLA8, POLR2E,
POLR2M, PON1, PPARGC1A, PPAT, PPFIA2, PPFIA3, PPHLN1, PPIL4, PPM1E, PPM1J, PPP2R1A, PPP2R2B, PPP2R5E, PPP4R4, PPTC7, PRKAG2, PRMT8, PRPF18, PRRT3, PSD3, PSEN2, PSIP1, PSMD1, PTCHD1, PTGS2,
PTN, PTPN4, PTPRO, PVR, RAB14, RAB18, RAB1A, RAB3A, RAB3C, RAB3GAP1, RAB6B, RAB9B, RALGPS2, RALYL, RANBP9, RAP1GAP, RAPGEF4, RASGEF1A, RASL10B, RASSF9, RBFOX2, RBKS, RBMS3, RDH12, REEP2,
REPS1, RESP18, RET, RFX3, RFX4, RGS16, RGS17, RGS22, RGS6, RGS7, RGS7BP, RHOQ, RIMBP2, RIMS2, RIMS3, RIMS4, RIOK1, RIOX2, RMDN1, RNASEH2B, RND1, RND3, RNF128, RNF150, RNF168,
RNFT2, RNMT, ROBO2, RPF2, RPH3A, RPS6KA6, RRM1, RRM2, RSPH1, RSPO2, RTL9, RTN2, RUNDC3A, RUNDC3B, RUNX1T1, RWDD2A, SACM1L, SAG, SARNP, SATB1, SAXO1, SCAMP1, SCAMP5, SCAPER, SCFD1,
SCLT1, SCN2A, SCN3A, SCN9A, SCP2, SCRN3, SDC1, SDC2, SDCCAG8, SDSL, SEC31A, SEC62, SEM1, SEMA3E, SEMA6D, SEMG1, SEMG2, SEPTIN3, SEPTIN6, SERGEF, SEZ6, SFTPD, SFXN1, SGIP1, SGO2,
SH3BGRL2, SH3GL2, SHANK2, SIAE, SIAH3, SIK1, SLC10A4, SLC17A8, SLC18A2, SLC1A4, SLC24A3, SLC25A11, SLC25A15, SLC25A21, SLC25A25, SLC2A13, SLC2A14, SLC2A3, SLC2A6, SLC30A9, SLC35D3, SLC35D4, SLC35F1, SLC35G2, SLC38A6,
SLC41A2, SLC4A3, SLC6A3, SLC7A4, SLC7A8, SLC8A2, SLIT2, SLITRK3, SLITRK4, SLITRK5, SMAP1, SMARCC2, SMARCD3, SMPD1, SMPX, SMYD3, SNAP91, SNAPC3, SNAPC5, SNCAIP, SNCG, SNTG1, SNX10, SNX16, SNX25,
SOCS3, SOD1, SOX11, SOX30, SOX6, SPA17, SPAG16, SPAST, SPATA20, SPATA7, SPIN1, SPTBN2, SRGAP3, SRRM4, SRSF12, ST3GAL1, ST3GAL2, ST6GALNAC5, ST8SIA1, STARD3NL, STARD4, STAU2, STK38L, STX12, SUB1,
SUDS3, SULT4A1, SUMO3, SUSD4, SV2A, SV2C, SVOP, SYAP1, SYNE1, SYNGR1, SYNJ1, SYT1, SYT14, SYT17, SYT4, TAF13, TAF1B, TAFA3, TAOK1, TARS2, TBC1D19, TBC1D9, TBCA, TCEA2, TCEAL3,
TCEAL5, TEX9, TFDP2, TFF3, TH, THBD, THBS1, THOC7, TIMM23, TIMM23B, TIMM8A, TLK1, TMC5, TMEM100, TMEM108, TMEM132B, TMEM135, TMEM242, TMEM263, TMX4, TNNC2, TOMM34, TOMM70, TOX, TPBG,
TRAF3, TRIM36, TRIM9, TRMT10C, TRNP1, TRPC6, TRPV2, TSN, TSPOAP1, TTC1, TTC19, TTC39C, TTPAL, TTR, TUB, TUBA4A, TUBB2B, TUBB3, TWIST1, TYW2, UBASH3B, UBE2J1, UBE2N, UBE2NL, UBE2Q2,
UBE2V2, UBE3A, UBFD1, UBLCP1, UBR7, UBXN6, UGCG, UGP2, UHMK1, UPRT, UQCC1, UQCRH, UQCRHL, USP33, VAMP4, VAV2, VAV3, VEZT, VGLL3, VKORC1L1, VMA21, VPS13A, VPS26B, VPS35, VPS50,
VRK1, VWA8, WASF3, WDR17, WNT3, XK, XKR4, YAF2, YWHAB, ZBTB10, ZC2HC1A, ZDHHC21, ZDHHC23, ZFP36, ZFP64, ZFPM2, ZNF136, ZNF25, ZNF280B, ZNF333, ZNF493, ZNF600, ZYG11B
